Gene set: AC-30-XU83_0.01uM
Species: Homo sapiens
Database: Harmonizome dataset NIBR DRUG-seq U2OS MoA Box Gene Expression Profiles
Description: Dose=0.01uM, Bortezomib, Apoptosis Inducers;Proteasome Inhibitors;Proteasome inhibitor;Caspase 3 Activators;NF-kappaB (NFKB) Activation Inhibitors targeting CASP3, CTRB1, PSMA1, PSMA2, PSMA3, PSMA4, PSMA5, PSMA6, PSMA7, PSMB1, PSMB2, PSMB3, PSMB4, PSMB5, PSMB6, PSMB7, PSMB8, PSMB9, PSMB10, PSMC3, PSMC5, PSMD1, PSMD2, PSMD3, PSMD4, PSMD7, PSMD8, PSMD11, PSMD13, CTRC, PSMB11, PSMA8 (Novartis, 387447)
Link: https://pubchem.ncbi.nlm.nih.gov/compound/387447
Set type: drug perturbation
Association: gene-drug perturbation associations by differential expression of gene following drug perturbation
Measurement: gene expression by RNA-seq

Increased expression (649):
UBC, HSPA1A, BLVRB, SQSTM1, PRR9, FTL, SOD1, ATP6V0B, UPP1, PSMB7, UBB, PSMB3, PSMB6, PSMB4, RNF181, UFD1, PSMB2, CLU, SFTPA2, PSMB5, DYNLL2, RPS19, NDRG1, PSMC4, LSM10,
GSTP1, EEF1D, IL1A, CARD19, UBA52, RPS9, KRT34, MT2A, CCL3, PFDN5, PSMC5, ZFAND2A, CALY, PSMD2, NDUFB9, RPS5, PSMA7, TUBA4A, IFI27L2, MSRB1, RPS3, PRDX5, TRIM54, RPP21, DEF8,
GABARAPL1, RPL30, MLLT11, GPX3, COX6B1, PSMD4, FAM241B, MAP1LC3B2, PSMA5, LRRFIP2, UXT, CRYAB, ZNHIT1, GSTO1, RPLP2, MAP1LC3B, RPL18, NOP53, EIF1, PRDX1, RPS15, HRNR, RPL28, RPL8, PSMC3,
UNKL, RPS18, EIF3K, BABAM1, TRMT112, PLAUR, SELENOK, GHITM, RPL19, RPL18A, OCIAD2, FAU, RPS10, NDUFB11, BRF2, KRT6A, TPT1, CIB1, CD44, RPL35, TIMP1, DYNC1I1, CD59, HSPA6, TMBIM6,
NAT8, SRGN, GLRX, HINT1, ERGIC3, HSPB8, ADRM1, TXNRD1, ATP6V0E1, EMC3, PDLIM4, RAB5IF, ATF4, TMEM205, COX6A1, RACK1, SMDT1, NDUFC2, PTRHD1, ZNRD2, GAPDH, OSER1, SHC1, ACO2, TNIP1,
TANGO2, RPS16, WIPI2, PSMD8, RPL13A, KIAA0319, HMOX1, SERP1, RPL15, PELO, PSMD6, NAA38, NPLOC4, HSP90AB1, RPL10A, CYB5R1, CLPB, SRXN1, NRIP3, RPS4X, OAZ1, ZCCHC17, NDUFA11, TUBA1C, IER3,
CYP4F11, MAFG, SPANXB1, FLYWCH1, DPCD, KISS1, NDUFA13, GADD45A, SNU13, MRPL21, CXXC1, PSMD13, PCSK1N, PSMA1, NDUFAB1, RHOF, UBE2M, TUBB2A, VCP, CXCL3, UFM1, MRPL13, CASP4, HMGA1, PLK3,
TM4SF1, REXO2, CTSD, NENF, ABHD4, MRPS15, LGALS3, WBP2, LAMTOR5, TXN2, CLTB, ANKRD39, PPP1R18, TOMM5, PFDN2, CCL2, MAFF, ETV5, RPL36, NBEAL1, DPH3, CISD1, KLF2, SEM1, COX4I1,
RPL32, VGLL4, CSF2, FTH1, PSMD3, RPL34, RPL5, FOSL1, DCTN2, RELT, EIF3I, CD63, NDUFB8, EIF3L, OSGIN1, RPS14, COXFA4, TTC1, AIFM2, S100A11, TNFSF9, ELOB, GRB2, SPATA2, UBXN1,
GCNT2, MMP3, SLC25A6, UQCR11, ISCA1, GRN, POMP, LY96, STARD7, SPSB1, FXYD5, STK17A, CDC37, SELENOM, MRPL52, TMEM208, DNAJB1, COX5B, TOM1, HSPA1B, LETM2, HSPA8, TAF13, RRP12, LARP6,
MYDGF, MOB2, LRP10, EDF1, RPS7, PSMB1, RGS3, RPS11, NBDY, RPL37, SH3BGRL3, RPL12, RPL35A, MGST3, HKDC1, METAP1, CENPX, SZRD1, NUDT21, LGALS8, ADM, CREB3L4, PLEKHB2, CDPF1, TMEM59,
PEA15, RPL29, RHOC, CORO7-PAM16, FAM229B, DERL1, PPP1R15A, SSR3, GADD45GIP1, YBX3, COMMD5, MXD4, HLA-E, HGS, CENPT, SNRPD2, PHF1, TNFRSF10B, RPSA, SSR4, NQO2, MAN2B1, RPL11, TMEM167B, ALKBH6,
SPRR2D, NFASC, RPS6, OSBP2, COX14, NME1-NME2, FAM219A, UQCRH, SERF2, POLR2C, SPANXA1, PHPT1, SAMD4B, AKR1B10, BCAP31, TM2D2, COA6, S100A6, RNF114, EGFL7, ADPRHL1, BAK1, SLC66A1, LEPROTL1, OAZ2,
MRPS11, TMEM258, RNASE1, NDUFB7, MMP10, SNX29, TUBB4A, RND3, SAP18, DDIT3, TFDP2, MAX, RAB5C, PRR20G, ECSIT, DRC10, PRCC, HSP90AA1, CCDC32, ISG15, IFT20, ABTB1, MEAK7, ARRDC4, SEC61B,
RNF7, VMA21, CPNE9, NANS, ST13, UBE2A, TSPAN9, ATG12, CAMLG, SCPEP1, ABL2, SMAGP, B4GALNT1, PPY, F2RL2, EPDR1, TSPYL2, DEDD2, IL18, MAPRE3, SLC3A2, TNFAIP1, C19orf53, LIN37, UROD,
COX7A2, KIAA1217, GLRX3, MED15, HBP1, ZNF593, MAP7D1, PHLDA3, MFGE8, ITGA5, HECW1, ZFAND3, SIRT2, UBTD1, RGS4, RAB7A, HEXA, RPS2, UBE2K, UBALD2, EXOSC4, ADAMTS12, YKT6, AUP1, RSL24D1,
XAGE1A, PSMD12, SERTAD1, SERPINB8, CCL26, YWHAB, KCTD5, TXNL4B, PFDN6, WDR74, GTF2F1, PYDC1, OST4, OAF, CCL3L1, STARD3, ANXA7, SNX21, SNRPD3, METAP2, SUMO2, AURKAIP1, PI4KB, MRNIP, PTPRN,
RPLP1, IL11, SKP1, PQBP1, ZNF114, TMEM171, PSMA2, NNMT, MRGBP, TM4SF19, AP4B1, STX4, ITPKC, PI3, BIN3, GUK1, ABAT, SPANXA2, TNFRSF12A, NIPAL3, CD40, NSFL1C, ITM2C, ARL8A, PI4K2A,
PSMD11, RBM48, DCTN5, NQO1, SYNGR1, PSMD1, CRTAC1, TAC4, SLC35E4, HUWE1, TMBIM1, SRRT, ZC3H12A, RABAC1, TAX1BP1, ERI3, HES7, METTL22, JMJD6, APOL1, PAIP2, CD81, IER3IP1, CCDC142, DUSP12,
GGT1, LRRC41, CYLD, HSBP1, SULT1A2, ACOT13, PTPRH, MAF1, FOXO4, CTSB, AP2B1, LTBR, ERCC1, WDR45, SMURF1, KCMF1, PLPP5, CLDN4, LYRM4, COL17A1, BAX, NDUFB4, KIF1B, MYL6B, CD55,
BLOC1S2, PLEKHM1, B4GALT3, CLDN6, SURF4, RPL3, RTN3, ADAM17, YIPF3, PLOD1, DCTN3, ATP5MGL, PLAA, CCNI, NDUFA3, P4HA2, PHLDA2, CREBRF, PADI4, EIF3M, URGCP-MRPS24, SDC4, AP5Z1, DESI2, RHBDD3,
PISD, MOB3C, TMEM115, MTCH1, ANKRD1, IRAK2, RIMKLA, GPNMB, ETNK2, TEPSIN, SERINC3, SPATC1L, HLA-C, AEN, PIM3, PCYT1A, MFSD2B, SULT1A1, CIAO2B, UBFD1, GET3, COQ10B, SLC6A6, USP5, SSNA1,
PITHD1, APOL2, CACNA2D4, WFS1, ZDHHC1, PXDN, PROX1, CD99, EIF3G, ATP5MG, UBL5, PPT2, ROM1, PRPS1L1, MCFD2, ARFGAP1, ANG, CALB2, CCDC167, RPS8, STX16, NAA25, VPS29, TRNP1, CCN2,
ETV2, C19orf33, ZNF90, NDUFAF8, USP47, EIF3C, IFI6, DVL3, POLR2J, FAM177A1, RNASEK, GNGT1, VPS51, GPATCH2L, GRK3, TSLIG1, DOCK6, TSSC4, SUN3, MAP2K2, SNAPC3, MUC12, BAG6, RPL37A, PLPP2,
HSPBP1, TSC22D4, CHCHD2, STK11IP, RXRB, PMAIP1, GLRX2, HOXA9, CCNY, SRP14, EGFLAM, PPP4R4, MYH14, TALDO1, DNTTIP1, ABCF3, BEST1, MFAP5, LAMB3, IL15RA, CCDC184, ATP9A, DNAJA4, CCDC88B, NEDD4L,
RRAGB, HTATIP2, ARHGDIB, KLHL21, SLC25A26, BSG, PALD1, LZTS1, EIF3F, DRC2, AEBP1, MED13, BCL11B, MSN, DNMBP, NDUFA6, NINJ2, SLC35D2, SNX9, COPE, RETREG3, RPS15A, SLCO3A1, ADAM15

Decreased expression (709):
DHRS2, TPM1, KRT80, STMN1, ID1, TMSB4X, UBE2C, PXMP2, IMPDH2, HDGF, CCDC85B, KIF20A, ID3, EDN2, BIRC5, SOX4, MAGED1, MCM3, NXN, CDC20, ZNF580, ARHGEF40, MCM6, PCLO, MTHFD1,
MARCKSL1, NCAPD2, APOBEC3B, CLPTM1L, ARHGEF39, CCNB2, KREMEN2, PMEPA1, TUBB, SCD, PDLIM1, PIF1, HIRIP3, MT1E, RASGRF1, TROAP, COL1A1, JPT1, MAF, DTYMK, FXYD6-FXYD2, MPC1, ALOX5, CAVIN1, HNRNPA0,
ZBED11, LBHD1, NEURL1B, SMAD6, DNAJC9, CDCA8, PLAC8, CENPM, PSRC1, FADS2, CDCA3, BCAT1, HAPLN1, RAB34, PYGO2, TRIM58, FOXRED2, TMEM45A, TNNI3, DMKN, FSCN1, AJUBA, SNX5, PIMREG, FEN1,
NMU, CNDP2, CALM2, TOP2A, BMP4, NOP56, KNSTRN, WWC1, DDB2, MAB21L4, LDHA, DUT, HNRNPD, PLCXD1, HNRNPA2B1, CCNA2, SPARC, ALDH18A1, SACK1D, WWC3, IRS1, TXNDC17, LOXL4, PKP2, ECH1,
BCAT2, CTSC, OGDHL, CENPA, LRIG1, PCLAF, PKIB, STARD8, SDC1, TYMS, EDIL3, USP22, BOP1, KIFC1, RPL22L1, CBX2, BEX2, PTMA, SERBP1, NSD2, EMC9, SEC22C, CIRBP, CDKN3, GSN,
STRA6, RRM2, HSPB1, CMSS1, ACOT4, LRRN1, ARMCX2, MELK, TNNT2, PLK1, MCM7, PABPC1L, HPS4, CDK4, FJX1, SYNGR3, PRAME, KRT8, AKIP1, ALDH7A1, DNMT1, RCAN3, SREBF1, KIF2C, CYB5A,
DCHS2, THY1, TXNRD2, TEF, TACC3, SNAPC1, KRT75, TTF2, CKB, TNS3, TMPO, ZNF404, ANP32B, SH3D19, PAICS, TCP11L1, BABAM2, KCTD15, CDK1, HMGN3, TMA7, DEPDC1, NUP62, CENPV, PARP2,
SET, PTGES2, SHMT1, UGP2, ARHGEF17, PTGFRN, ZNF48, CHEK2, CRABP2, CDCA4, ARL6IP5, SERPINH1, TENT4A, MXRA8, PIKFYVE, RBM3, ATRAID, TGM2, CBX3, FRMD5, INPP5J, NDN, PSAT1, RAN, NABP2,
NFIB, PIGW, ANP32A, PRAG1, PPA1, AURKA, AFG3L2, TNNT1, MOB3B, DAG1, LMNB1, GTSF1, TAF9, PPP1R13L, NEK6, ZNF395, PHLDB1, TPX2, QSER1, DMAC1, LFNG, KIF23, TK1, HENMT1, TMEM271,
SF3B3, DNAJC5, SLC12A7, ELOVL6, NF2, DLGAP5, F2R, TMEM223, CCNB1, RTN4R, JUND, HJURP, PAQR4, NCBP2AS2, PDE7A, RHOBTB3, BZW2, KDELR3, TPI1, SLC35B2, CDCA7, EID1, LMCD1, SHOC1, PTTG1,
GSE1, PDXK, LDLRAD4, CENPF, PLXNB2, PMVK, SRMS, UQCRFS1, FAM111A, SCLY, SORT1, CNN2, C5orf46, SLC33A2, AIMP2, RBMX, PPP1R35, RNF187, RAB11FIP4, HNRNPK, TAF6, ANXA10, PDLIM2, GINS2, CDKN2C,
QDPR, TSTD1, PTPRF, BUB1B, EBPL, PYCR1, SOX12, HAGHL, RAB26, IMPA2, UBTF, HADH, STYX, ASF1B, CENPE, TMSB15B, SMARCAD1, DSN1, CEP55, MPP2, EZH2, ARMC1, ZMIZ1, SDR39U1, STEAP3,
NCKIPSD, TIPE1, CSE1L, CMTM3, ABLIM1, AXL, ASS1, MTX2, AHNAK2, FAM162A, SLC29A1, CKLF, CENPVL3, ESYT1, HYLS1, RAD51C, MN1, JADE1, KAT14, NAB2, BARD1, RHNO1, FASN, MCCC2, GPC1,
POLR2H, NIPSNAP1, C8orf58, GID8, VANGL1, COMTD1, MCM5, SAPCD2, RPP25L, POLR3K, ANXA11, PPP1CC, LRCH3, S100A2, CA12, BAIAP2L1, INAFM2, PRR11, IPO4, TEDC2, SFPQ, RANBP1, GLI3, RFC4, FLOT1,
OGG1, SEPHS1, PLCB3, HDGFL3, FBN2, SLBP, KIF18B, NKTR, SRD5A3, PTPN18, E2F2, PRIMPOL, RUSC1, P3H4, ZSCAN29, ADSL, ACKR3, LMNB2, FBXO45, SSC4D, DNPEP, CHD4, CEBPD, LYPD1, POGK,
FAM81A, PHLDB2, CDC42EP3, MAGEF1, HNRNPDL, S100PBP, IGSF9, UCP2, GCFC2, COL8A1, MIF4GD, SLC35G1, HCFC1R1, NPPB, TBL1XR1, MCMBP, CAV1, ZMYM3, SERTAD4, LYPD6, GNB1, ARVCF, DCP1B, TASOR2, CTNNBIP1,
MRM2, FIBP, ARL4C, EPHB2, NR2C2AP, KLK6, NREP, RMI2, CSTF1, SSRP1, HMGB2, TMEM39B, ENO3, YWHAH, PAFAH1B3, MPHOSPH9, RXYLT1, TRIM7, DOCK2, PGRMC2, APBB2, METRN, XRCC5, RRS1, YBX2,
MOGS, TTC14, MOV10, RTL8A, FBXL16, VDAC1, TRMT5, PLCE1, CS, PODXL, ARID1A, SLC29A2, NEIL3, RFLNB, ZNF32, AKR1A1, MPP7, SORBS3, MLPH, TCF12, PHETA2, GOPC, PTP4A3, NR2F2, RACGAP1,
ZDHHC4, BOLA3, CCND1, RCCD1, ZNF467, CXCL14, SMAP1, NEK2, SRR, SAE1, FAM171A1, SCYL2, PGP, VARS2, ATPAF1, WNT11, OSGEPL1, PDS5B, DEK, MLH1, EHMT2, HRCT1, CKAP5, SQLE, KPNA2,
LAMA5, TIMM9, PPCS, PHF19, ELAVL1, ZXDB, PIGX, SCARA3, SPTSSA, CCDC51, GLI2, SMG9, AADAT, LRRC75B, AP1M2, OLFML3, EBNA1BP2, BMPR1A, SSBP2, MYRF, DUS1L, MRPL15, SPAG5, PSPH, PPIA,
NPM1, SLC6A8, VGF, NANOS3, EEF2KMT, RAP2B, ZYX, ELFN2, KDM1A, ERBIN, RASSF2, NXT1, EFHC1, GTSE1, TLCD4, RNPS1, NLRP4, MDK, SEPTIN8, NPPC, GNPAT, REPIN1, RARG, AGPS, DNAJC10,
HGSNAT, RTL8C, EIF4EBP2, KCNMB4, CYCS, SSH3, SHROOM3, FAM50A, LSM2, RBL1, ALDH3B1, CFH, TMEM129, MEX3A, LACTB, ERBB2, ASIC1, LSM4, APEX1, GNAZ, CCDC3, TMEM230, MCM8, NUP85, SMARCA4,
NUCKS1, RGS7, RASSF7, IDH2, GEN1, COX20, AMIGO2, MBLAC1, MASTL, MTR, OAT, TSEN34, SPDL1, TP53I3, POLE, DGUOK, TTC17, PER3, FOXS1, CNN1, SLC7A8, NSG1, NME4, HACD3, CUL4B,
CCNH, ALG10B, E2F1, RTKN2, CXXC5, NUDT16L1, MRPS18B, YDJC, ALG5, FOXO6, TRIM16, NDC80, IL11RA, SERPINE1, RNF170, TNRC18, SAC3D1, CBX5, TMEM237, USP13, NRBP2, LAGE3, MKI67, SLC25A40, SEH1L,
KANK2, GEMIN4, ST6GALNAC5, CCP110, SPTAN1, NEFL, SIVA1, TRIM4, MXD3, PDE5A, SLC37A4, PTPMT1, ZBTB42, UNC13D, TWIST2, HOXC11, SEMA3C, INPP5F, SMNDC1, FGFR2, TIA1, AUNIP, AMER1, TUB, CSTB,
IMMP1L, SDC2, DBN1, RHOT1, ZCCHC3, SIGMAR1, SMIM29, GTPBP3, CTXN1, DBF4, MRAS, HNRNPF, HNRNPA1, KPNB1, TRA2B, PATZ1, COQ2, ZNF45, NASP, TGFB3, NUDT18, MSH5, SUGP2, LOXL2, CDKN2D,
RAD51, PLPP3, SHISA9, CLOCK, MANEAL, JTB, CNN3, SGO1, VOPP1, ZCRB1, MMD, RDM1, COMMD3, ARPIN-AP3S2, COQ5, PSIP1, CCBE1, SMPDL3B, AZIN1, BORA, CEP95, FKBP7, ZMYM2, ATIC, PBK,
POFUT4, NCAPG, ADNP, XXYLT1, ORAI2, GPR161, C1QL1, ADCK1, TRIM28, LSM14B, NONO, PUM2, UBAP2, SOAT2, MCUB, CDC42SE2, CDCA2, BCOR, OIP5, CAMK2N2, CCDC34, MUSK, STRADB, ZC3H7B, PPIL1,
MSL1, FANCE, GSDME, PYROXD2, MLLT10, NAT14, TUBG1, AKR7A2, SLC5A6
